Organism: Homo sapiens
Source: Harmonizome dataset DeepCoverMOA Drug Mechanisms of Action
Set type: drug perturbation
Association: gene-small molecule associations by differential expression of gene following small molecule perturbation
Measurement: protein expression by mass spectrometry

High expression (98):
AZGP1, DNAH9, TMEM59, APOB, NDFIP1, HMGCS1, PIP, ZNF543, LIMCH1, NCOA4, ITM2C, SCD, SPCS1, NDFIP2, ELOVL6, RASSF3, LAPTM4A, IFITM3, FDPS, MSMO1, FDFT1, PSAP, CD81, ITM2B, TNFRSF1A,
NBR1, FGFBP1, SQLE, SET, AREG, APLP2, CTNND2, ACSS2, H1-0, LSS, TNFRSF21, GINM1, RNF130, IDI1, CLCN7, TAX1BP1, WDFY2, DHCR7, IGFBP3, IFNGR1, SPINT2, NOTCH3, SDCBP, RAB27B, HMGCR,
APOE, CYP51A1, MARCHF7, FASN, SFI1, XBP1, MAP1LC3B2, MVK, TMEM248, TRIM2, NPHP3, MFAP3L, OSMR, LIPH, APAF1, HAS3, ACAT2, TFAP2E, DHCR24, CTSL, PLPP2, RING1, GNE, CRYBG2, GPR108,
SQSTM1, EIF2B4, RAP1B, SLC39A8, LEPROTL1, IFIT1, LAMP1, DEPTOR, IGSF8, SERINC1, AGPAT4, CD63, KDELR3, PTDSS1, RPL30, STARD4, ZBTB41, GJC1, PDCD4, LMF1, ERAP1, F2RL1, APP

Low expression (98):
HPSE, MB21D2, ASAH1, CBFA2T2, PPT1, MCOLN1, CLN5, PLIN2, JPT1, SMN1, NAAA, AEN, AGPAT2, NR2C1, MYO15B, ZBTB39, ZNF581, DPYD, POC1B, FSTL3, PRKX, EIF5A2, ARPP19, INPP5E, SLC1A3,
RFK, CCN1, ZNF814, S100PBP, ADCY5, MRPL50, VAMP4, SYTL3, AMOTL2, MDM2, POLR1H, PDSS1, RFT1, CCDC167, DKK1, KIF1B, FNIP1, TAF1D, ANP32A, HEMK2, TSPAN31, COQ4, ATP5F1D, TMBIM6, ZBTB43,
ZXDC, PICK1, DNA2, TLE1, SLC7A11, E4F1, ODC1, MTHFD2, YAP1, TRIB3, ITPRIPL1, F3, TMEM14C, MCFD2, UPP1, NMU, CEP72, STK33, MED12L, C5orf34, TIMM8B, BICRA, DONSON, PNPO, THG1L,
IVNS1ABP, ZNF76, MIS12, ZWILCH, MRPL54, DOLPP1, IMMT, PLEC, UBL5, CMC1, ZNF142, MYCBP, TIGD5, FSD1L, MRPL12, TMEM39A, VEZF1, SURF2, PRMT1, MT1X, GPSM2, POMP, TYK2

Set: Fingolimod
Link: https://pubchem.ncbi.nlm.nih.gov/compound/107970
